# CPC012 HA1E 6H-ossk 645683-10.0

Organism: Homo sapiens
Source: Enrichr library LINCS L1000 Chem Pert
Set type: genes differentially expressed after treatment with a drug or compound
Resource: https://clue.io/

Up-regulated or higher (90):
AFF1 CD80 KCNA2 IGHM POU5F1P4 FAH SPICE1 IDH3B WSB2 MTCL1 DNMT1 LAMC3 IPPK ACD ATN1 ACBD3 PPP1R14B HACL2 CAPRIN1 SIGLEC8 DNASE1L2 AOX1 ATP2C1 ATP5F1D PPP1CA
PRNP VIPAS39 WASHC3 AAGAB TAPBPL CCND2 NPRL3 DYRK3 HTR3A CDK13 GUF1 DTNA CEP76 NQO2 IL12A ATP2B3 PPP2R5E WNT7A FASTKD5 RIMS2 DDX31 KDM4A TCP10L3 CSF2RA HAVCR1
PSG3 NRXN2 KBTBD11 RREB1 TCTN1 CEP104 SERPINB13 LAMA2 NTRK2 PATJ PCNA DTNB TBC1D1 REEP4 NPTN ALG12 KLHL26 NPDC1 DGAT1 PRR16 IL16 PLSCR2 SFRP1 RPA1 SLC29A1
RASGRP2 CAST PKLR SOX11 ZNF821 ZNF83 ERO1A NPEPL1 HSPH1 SMYD3 LOC145678 SULT1E1 PRX NOS2 OGT

Down-regulated or lower (60):
ABCC3 AIMP2 AKIRIN2-AS1 AKTIP AMZ2 ARHGAP35 ARID5B ARL3 ASGR2 ASIC2 ATG3 ATP2A3 ATP4A ATXN7L1 BABAM2 BAX BDKRB1 C6orf62 CACNB1 CALM3 CAMK2G CASC3 CASP10 CCDC40 CCDC93
CD320 CELSR3 CEP135 CEP83 CEP97 CGRRF1 CHD9 COPB2 CPNE6 CPS1 CPS1-IT1 CSN3 CTNND1 CYP2A7 DHRS12 DHX29 DLK2 DNAH17 DYNLL1 FRZB FZD7 GAPDH HADHB HMGCS1 NR1H2
NUP133 NUS1P3 PCGF2 PGRMC1 PRB1 RECK RNMT SORBS3 SUGCT TP53BP1
